Organism: Homo sapiens
Source: Enrichr library L1000 Kinase and GPCR Perturbations
Set type: genes differentially expressed after knockdown, knockout, mutation or overexpression of the named gene
Resource: https://clue.io/

Up-regulated or higher (300):
A4GNT ACOT7 ACTL7A ADRA1D ADTRP AGGF1 AKIRIN2-AS1 ALDOC AMH ANKRD26 ANKRD27 AP4M1 APOC3 APOC4 ARB2A ARHGDIG ARL15 ASCL1 ASCL3 AXIN1 BAIAP2 BAIAP2L2 BCL2 BRIP1 BRS3
BTC BZW1 C5 CA5BP1 CAAP1 CACNA2D1 CADPS CALY CARF CARTPT CAV3 CBX3 CCDC87 CD163 CD5 CDX2 CEACAM3 CEBPA CEND1 CEP72 CETN3 CFAP46 CGGBP1 CHEK1 CHRM3
CHRM4 CHRNA3 CHRNB4 CINP CLDN14 CLDN17 CLP1 CNNM2 CNOT4 CORO2A CRYGB CTDSPL CYP2B6 CYP2C9 CYP51A1 DENND2D DHX34 DHX9 DKK2 DLGAP2 DLST DNAJC6 DOK2 DRD2 DSTNP2
DUX4L8 EDA2R EDIL3 EIF4A2 ELAC1 ENPP1 ENTREP2 ERG ERN2 ERP44 EXT1 F10 FAABTP FAM215A FARS2 FBLN2 FBXO38 FCGR1A FOXE3 FUT2 FUZ GABRR1 GAD2 GART GIPR
GLUD1 GOLGA5 GP5 GPT GTPBP3 GYS2 H2AC6 H2AP H2BC3 H3C1 H3C7 H4C1 H4C7 HCAR3 HCG4B HCG9 HIPK3 HLA-DRB4 HNF1A HNRNPA3 HOXB8 HPSE2 HRH2 IFNA1 IFNA14
IFNA21 IKZF1 IL19 INSIG1 INSL6 INVS IPO8 JPH3 KCNIP2 KCNMB2 KHDC1L KHDC4 KIAA1654 KIF4A KPNA1 KRT19P2 KRT33B KRTAP1-1 LATS1 LCOR LIFR LILRB3 LOC100130331 LOC100130354 LOC284244
LOC390940 LPCAT4 LRP1 LRTM1 LYRM1 MAP2K1 MAP3K20 MAPK8 MCM10 MGAM MLNR MRE11 MS4A4A MTF1 MUC1 MYO1B N4BP2L2-IT2 NBR2 NDUFAF7 NEUROD4 NF1 NFIC NOL10 NPAT NPR3
NR4A1 NTF3 NUP88 ODAD2 OLIG2 OPN1SW OR2F2 OR2H2 OXT PACC1 PADI1 PAFAH1B2 PCDH11X PCDH11Y PCDHA3 PCDHGA9 PDCD1LG2 PDE6D PDPR PDXK PECR PEG3 PGLYRP4 PIK3C2G PLAC8
PLCB2 PMS2P3 POM121L2 POU1F1 POU2F3 PRPS1L1 PRPSAP1 PSG9 PSME3IP1 PTGIR PTH PTPN1 PYGM QSER1 QTGAL RAB3GAP1 RARB RASAL2 RBMY2FP REPS1 RFX2 RGS12 RIMS2 RNASEH2A RNASEL
RNASET2 RPS2P45 RSL24D1 RUNX1 SCARB1 SCGB1D1 SEPHS1 SERPINA10 SH3PXD2A SHH SKP2 SLC22A17 SLC25A42 SLC26A1 SLC39A9 SMAD5-AS1 SMG7-AS1 SMIM8 SMR3A SNCAIP SOX14 SOX18 SPAG11A SPINT1 SPINT3
SQLE SQOR ST13 SUZ12 SYCP2 TAF2 TAF4B TAF7L TAF9B TAS2R14 TBC1D5 TBX6 TCF20 TEX13B TEX41 THRA TIMP2 TMEM160 TMPRSS11D TOMM20 TRIM10 TSGA10 TSKS TSPY1 UBE2D3
URB1 USP29 USP53 VENTXP1 VPS13C VPS9D1 VWA7 ZBTB6 ZCCHC14 ZCCHC4 ZFP36L2 ZFR2 ZIM2 ZNF14 ZNF287 ZNF324B ZNF430 ZNF471 ZNF480 ZNF492 ZNF518A ZNF609 ZNF835 ZPR1P1 ZXDB

Down-regulated or lower (300):
IL3, CHCHD3, NAGLU, LHX5, GRK1, NFKBIB, WSCD1, CXCR3, IL36RN, SRP14, FNDC8, IL5RA, NUDT7, ANPEP, SP140, ADGRV1, CRY2, ERC1, CENPO, TRPC7, ROM1, OTULINL, LBR, PPP2R5B, MFAP5,
RNF17, KRT32, IFNA6, CHRNE, FBXO24, APOL2, CEMIP2, KCNH1, LRCH3, RPGRIP1, PYGO1, XRCC2, CACNG1, THNSL2, DDR1-DT, GALNT11, KRI1, ASB7, ITGA8, PTPA, MBP, PDE11A, EXD3, RPL36A, LGI2,
PHLDA2, AMBN, RHBDD3, SCTR, GBP1, AKAP5, KISS1, MDC1, TSPAN4, MED21, DPF2, CTF1, SLC22A4, HMG20A, HIF1AN, OGFOD2, TLE6, LOC399904, EFCAB6, FGF18, POU6F1, HGD, NKX6-1, PLK3, NPHP1,
LOC100128640, GNG12, ZC3H7B, COQ7, TIMELESS, CRYBB2P1, GRM1, PPARD, GDF2, MEG3, ATP8B2, PCBP2, GABRA6, RRS1, NDUFA9, SPATA2, MUC3B, RNF216, RAB1B, FGF3, PCDHA5, PSMB8, ANKZF1, RPRD2, DLG4,
RCE1, RNPEPL1, MTMR7, GFER, GDNF, INSRR, OSBPL2, TSR3, MTMR14, LOC729799, HMGB1, MCM3, PBOV1, SLC5A4, LOC100131298, REX1BD, GAMT, GTF2A2, CERT1, IKZF4, H2AC13, CASKIN2, GATB, SSTR1, PHLPP2,
ADAM10, SMARCD3, C13ORF41, MPP1, FBXL8, TMEM121, MSH4, ASAP3, HLA-E, EPHA7, FRS3, VAC14, HUNK, TSR1, ENDOG, RUNX2, RAD51C, OAS1, PLXNB3, EYA3, CHST12, TYMS, GOLGA8A, RSRC1, ANAPC2,
CYFIP2, CYSLTR2, NPAS1, HMOX2, ASPA, ELOA2, SECISBP2, BRD2, MAP6D1, TTC12, VSX1, SENP5, SURF2, MNX1, CCDC134, CRTAM, RFPL1, NPHS1, NPY2R, FAM182B, ASMT, TJP2, NPAS3, CSTPP1, ABCF2,
CMA1, CCSER2, SMARCD1, GRK4, CD96, EXTL1, GPN2, HMGCL, PRM1, GLA, KAT8, RPS3A, SLC7A5, CYP2F1, LTN1, MFAP3, GPATCH1, HMGA1, CNGB3, BRF1, RAI2, PEF1, NRIP2, PCDHGB6, EXOSC10,
TIMM50, POLR3F, AOC2, PLA2G3, MCRS1, SSR1, PIN1P1, KRTAP9-9, PNPLA2, PRDM16, FBXL18, CHRNB3, CCDC51, SLC13A4, RHEB, DLL3, GGTLC2, INO80B, NHEJ1, TIGD6, ST20, KSR1, GADD45A, PODXL2, TAOK2,
CTNS, DARS2, TAS2R10, FZD2, CTPS2, JPH2, JCHAIN, ST8SIA5, RFPL2, LORICRIN, ZNF23, TRBV10-2, TP53BP1, VPREB1, SOCS3, FBXO42, NOX5, MRPL28, KCNQ1DN, CACFD1, MLXIPL, THTPA, CCDC57, ELOVL1, BTN2A2,
CCDC70, CHUK, WWTR1, GNGT1, RAX, CPNE6, KCNB2, HTR1D, SMAD6, TPX2, IL1RAPL1, PVR, GOLGA1, ALG12, SERPINB8, GPATCH4, SUPT7L, ATP6V0A1, IGF1R, IDH3B, CDC20, NUP37, FABP2, MTA1, FAM66D,
TTC38, TTC33, GPR32, COX15, TUBA3D, ZNF358, POLR1G, LOC1720, HMGXB3, B9D1, MED7, TRIM62, ELOVL2, ZBP1, MKS1, C10orf88, DIS3, CLSTN3, CPLX2, CHAD, TUBA3C, POLL, ENTPD2, CLCN1, YARS2

Gene set: GPR158 knockdown 96h HA1E
